Salicylic acid_NCI-H2347
Homo sapiens, Harmonizome dataset Tahoe Therapeutics Tahoe 100M Perturbation Atlas

Salicylic acid perturbation in NCI-H2347 cell line (Tahoe Therapeutics)

Set type: drug perturbation
Association: gene-drug perturbation associations by differential expression of gene following drug perturbation
Measurement: gene expression by RNA-seq

Increased expression (100):
HSP90B1, IGFBP3, SAMD4A, GRB10, HSPA5, VEGFA, AHNAK, LAMB3, PLEC, TMSB4X, CANX, HSP90AB1, FTH1, MYH9, DSPP, ACTG1, HNRNPA1, EEF2, LMO7, PPP1R15A, YWHAZ, RPL4, LIMCH1, EXT1, MACF1,
DYNC1H1, CTBP2, TPM4, IQGAP1, DUSP10, HLA-B, MICAL3, IRF6, TRIO, CD109, EIF3A, COPA, GBE1, NAV2, USP9X, HDLBP, POTEF, AKAP13, RERE, AGAP1, KRT8, SMURF1, SDC4, PTK2, EFNA5,
UGDH, ANKRD11, SH3KBP1, HNRNPU, MYO5B, RNF213, TSC22D2, GFPT1, ATP2B4, ANXA2, EIF4B, SEMA3B, AHNAK2, ABL2, KDM5B, MSI2, EEF1G, BZW1, BHLHE40, KMT2C, RCOR1, AFF4, FNBP1L, EZR, SPTBN1,
PPP1R13B, TTC3, YBX1, P4HA1, PPARD, PLOD2, CALR, ZSWIM6, SEC31A, JUN, ARID4B, NIBAN2, SIPA1L1, IGF2BP2, APP, HNRNPC, WDFY3, ARIH1, LDHA, MYO6, MAP1B, ARHGEF3, TAOK1, SEMA4B, CTNNA1

Decreased expression (100):
- GAPDH (glyceraldehyde-3-phosphate dehydrogenase)
- NAMPT (nicotinamide phosphoribosyltransferase)
- NDRG1 (N-myc downstream regulated 1)
- S100A6 (S100 calcium binding protein A6)
- CTNNB1 (catenin beta 1)
- DCBLD2 (discoidin, CUB and LCCL domain containing 2)
- ALCAM (activated leukocyte cell adhesion molecule)
- NUCKS1 (nuclear casein kinase and cyclin dependent kinase substrate 1)
- ZFP36L1 (ZFP36 like 1 zinc finger CCCH-type)
- MT2A (metallothionein 2A)
- HMGA1 (high mobility group AT-hook 1)
- RPS2 (ribosomal protein S2)
- RPS23 (ribosomal protein S23)
- TMSB10 (thymosin beta 10)
- ASPH (aspartate beta-hydroxylase)
- ITGA2 (integrin subunit alpha 2)
- NFKB1 (nuclear factor kappa B subunit 1)
- TPT1 (tumor protein, translationally-controlled 1)
- TOP2A (DNA topoisomerase II alpha)
- RPL11 (ribosomal protein L11)
- RPL32 (ribosomal protein L32)
- LY6E (lymphocyte antigen 6 family member E)
- RPL34 (ribosomal protein L34)
- TFG (trafficking from ER to golgi regulator)
- RPS24 (ribosomal protein S24)
- MSMO1 (methylsterol monooxygenase 1)
- RPL9 (ribosomal protein L9)
- AREG (amphiregulin)
- ATP1B1 (ATPase Na+/K+ transporting subunit beta 1)
- IFI6 (interferon alpha inducible protein 6)
- IFI27 (interferon alpha inducible protein 27)
- RPL7 (ribosomal protein L7)
- TM4SF1 (transmembrane 4 L six family member 1)
- CALM2 (calmodulin 2)
- RPL19 (ribosomal protein L19)
- S100A10 (S100 calcium binding protein A10)
- UBC (ubiquitin C)
- NPM1 (nucleophosmin 1)
- GOLGA4 (golgin A4)
- RPLP0 (ribosomal protein lateral stalk subunit P0)
- TAF1D (TATA-box binding protein associated factor, RNA polymerase I subunit D)
- CCNI (cyclin I)
- RPL15 (ribosomal protein L15)
- TRAM1 (translocation associated membrane protein 1)
- CD46 (CD46 molecule)
- RPLP2 (ribosomal protein lateral stalk subunit P2)
- HIF1A (hypoxia inducible factor 1 subunit alpha)
- TUBA1B (tubulin alpha 1b)
- MBNL1 (muscleblind like splicing regulator 1)
- RPS6 (ribosomal protein S6)
- ATP5F1B (ATP synthase F1 subunit beta)
- NPC2 (NPC intracellular cholesterol transporter 2)
- DSTN (destrin, actin depolymerizing factor)
- RPS13 (ribosomal protein S13)
- SMC4 (structural maintenance of chromosomes 4)
- RPS15 (ribosomal protein S15)
- UQCRB (ubiquinol-cytochrome c reductase binding protein)
- MAP4K5 (mitogen-activated protein kinase kinase kinase kinase 5)
- PTP4A2 (protein tyrosine phosphatase 4A2)
- H1-4 (H1.4 linker histone, cluster member)
- PELI1 (pellino E3 ubiquitin protein ligase 1)
- EREG (epiregulin)
- STARD4 (StAR related lipid transfer domain containing 4)
- TRA2B (transformer 2 beta homolog)
- RASA2 (RAS p21 protein activator 2)
- RPS25 (ribosomal protein S25)
- NFKBIZ (NFKB inhibitor zeta)
- NKTR (natural killer cell triggering receptor)
- RYBP (RING1 and YY1 binding protein)
- FAM162A (family with sequence similarity 162 member A)
- MKI67 (marker of proliferation Ki-67)
- TBL1XR1 (TBL1X/Y related 1)
- RPS21 (ribosomal protein S21)
- FHIT (fragile histidine triad diadenosine triphosphatase)
- RPS14 (ribosomal protein S14)
- CXCL3 (C-X-C motif chemokine ligand 3)
- GOLT1B (golgi transport 1B)
- RPS19 (ribosomal protein S19)
- CLINT1 (clathrin interactor 1)
- RPL28 (ribosomal protein L28)
- CDC42 (cell division cycle 42)
- ISG15 (ISG15 ubiquitin like modifier)
- TXNRD1 (thioredoxin reductase 1)
- NFKBIA (NFKB inhibitor alpha)
- HMGB2 (high mobility group box 2)
- CCND1 (cyclin D1)
- RPL36A (ribosomal protein L36a)
- RPS8 (ribosomal protein S8)
- TMEM263 (transmembrane protein 263)
- RPL6 (ribosomal protein L6)
- IL6ST (interleukin 6 cytokine family signal transducer)
- MDK (midkine)
- RPL30 (ribosomal protein L30)
- SERPINB1 (serpin family B member 1)
- SCEL (sciellin)
- RPL12 (ribosomal protein L12)
- PPP2R2A (protein phosphatase 2 regulatory subunit Balpha)
- CAPN2 (calpain 2)
- CDK17 (cyclin dependent kinase 17)
- CTSD (cathepsin D)
